Set: Lomustine-8.75 mg/kg in Corn Oil-Rat-Bone marrow-1d
Species: Rattus norvegicus
Database: Enrichr library DrugMatrix
Set type: genes differentially expressed in rat or human cells and tissues after a compound
Resource: https://ntp.niehs.nih.gov/drugmatrix/

Up-regulated or higher (308):
Ptp4a3, Rmnd5a, Msrb1, Abcb10, Septin1, Gss, Cpeb4, Hdgfl2, Gstp1, Tnpo3, Apoe, Samm50, Syk, Fn3k, Dpp7, Cotl1, Cops6, Bap1, Bloc1s2, Cops9, Atp6v1c1, Lamp1, Ssna1, Cndp1, Ypel4,
Mgat3, Tor1aip1, Inpp5f, Lbr, Hipk1, Plac8, Sft2d1, Gpnmb, Ctsz, Atg101, Ezh1, Wdr45, Lsp1, Nedd4, Ppa1, Alad, Cox7a2l, Fbxo7, Hal, Ube2l6, H1f0, Erp29, Prdx2, Hspa8, Puf60,
Etf1, Tyrobp, Gata1, Pttg1ip, Polr2i, Fntb, Ctbp1, Sod1, Tcof1, Fth1, Rnf5, Kat2b, Anapc15, Dynll1, Ppp3ca, Hcfc1r1, RT1-Da, Mrps12, Lsm8, Serp1, Tubb4b, Npc2, Idh3g, Slc48a1, Txnip,
Phospho1, Bnip3l, Adgre5, Zc3h10, Vdac2, Rhoc, Syt4, Dennd5a, Spc24, Baz1b, Mpst, Rexo2, Gtpbp2, RGD1563521, Psma5, Dazap1, Akr1a1, Prph, Gda, Rab11a, Tgfbr1, Cd74, Gapvd1, Spats2, Wbp2,
Bcas2, Pklr, Isca1, Eif2s1, Atp1a3, Ubl4a, Ddx1, Stmp1, Tpt1, Rpl10a, Rps17, Gar1, Atp5f1d, Fam89b, Unc119, Lgals3bp, Dennd4b, Sdhb, Thpol1, Cnot8, Ctdsp1, Psme1, Ppm1a, Mrpl28, Mdc1,
Psmd13, Mob2, Ifrd2, Aif1, Trir, Pcna, Ubqln4, Hp, Prc1, Farsb, S100a4, Prdx1, Rpl21, Psmb3, Acta2, Srd5a3, Nme1, Rnf10, Smco4, Ppp1cc, Arg1, Csde1, Scoc, Creg1, C18h18orf32,
Apeh, Ndufb8, Pnrc2, Arap1, Sec22b, Atp13a1, Dctpp1, Cdr2, Gadd45a, Cyb561a3, Ptpa, Usf2, Ythdf1, Manbal, Pip4k2a, Kansl2, Vps29, Rbsn, Deaf1, Guk1, Psmb10, Kel, Alox5ap, Ywhag, Psma1,
Cma1, Mbd3, Rec114, Trappc1, Mrpl18, Psmb7, Snx3, Rps19, Uqcrc2, Sub1, Hemgn, Ccng1, Ndufa5, Srsf5, Trim28, Brpf1, Nkg7, Tprg1l, Spcs3, ARD1, Prf1, Orm1, Hnrnpf, Khk, Rpl39,
Mpp1, Rps3a, Nxt1, Stat2, Bsdc1, Pycard, Pnp, Minpp1, Gypc, Alox15, Gars1, Dhrs1, Rpl12, Maf1, Degs1, Cbx5, C1qa, Coro1b, Mybl2, Usp5, Lrg1, Odc1, Taldo1, Usp2, Ldha,
Slpi, Plaat3, Rgr, Fermt3, Ndufs7, Rhog, Fmnl1, RGD1561181, Ypel3, S100a9, Ap2m1, Eif3g, Cmtm7, Asns, Tmem176a, Hdac1, Lcn2, Urah, Psmc1, Ssbp3, Lyl1, Atp5mc3, Smox, Slc66a2, Cnpy3,
Nap1l4, C1qb, Tnfsf12, Brd2, Cln6, Med25, Nucks1, Arpc1a, Rapsn, Eif4e2, Fcf1, Nup88, Hbs1l, Lyar, Isyna1, Setd1a, Hmox1, Ctnnbl1, Klhl42, Rps20, Canx, Rps10, Mrpl17, Hck, Ddx27,
Fbl, Lamtor1, Dnase1l3, Cc2d1b, Carhsp1, Kmt5c, Cyb5a, Mrpl16, Rraga, Sf3b2, Ucp2, Hmgb2, Snrpa, Tmem256, Kcnn4, Psme4, Tmbim6, Nsun2, Tmcc2, Npm1, Coa5, Mxd3, Psmc4, Usp7, Isca2,
Psmd3, Rsad2, Tubb5, Rai14, Triobp, Dhrs11, Polr2c, Prkag1

Down-regulated or lower (292):
Vwf LOC366772 Wdr13 Use1 Zfand6 Mier1 Ybx3 Uba2 Macroh2a1 Top1 Rps8 Cdca4 Cox5a Gmfg Rps7-ps20 C17h6orf62-ps1 Lyz2 Eif5 Tuba1b Nup107 Msl2 Mrps5 Lcp1 Nptxr Ube2j2
Mkrn1 Akap12 Pts Rps11 Glcci1 Fhl1 Popdc2 Cd36 Sfpq Ndufa3 Anxa1 Itgb1 Tcp11l2 Adsl H2ax Krcc1 Rpl35a Pcbp1 Memo1 Hopx Arhgap11a Thada LOC120102456 Usp33 Ran
Hnrnpk Fam117a Mgst1 Ubl3 Rnaset2 Smad5 Sod2 Tgoln2 Ndufv2 Pdlim1 Gabarap Nnt Dnajc9 Rmi1 Hmgb1 Snrpb Rab27a Uqcrh Pola2 Cic Arl5c Cblb Akap17a Nfe2 Cdv3l1
Cdkn2c Tacc3 Tmem14c Mki67 Atp5f1a Wdr1 Brox Hrg Prg2 Dync1i2 Lig4 Jchain Adora3 Fbxw5 Tagln2 Uhrf2 Ciao2b Rbm39 Pabir1 Tnfsf13 Rab6a Gbe1 Rsbn1 Snw1 Cxxc5
Usp32 Rps15 Psenen B3GNT1 Auh Chordc1 Pdia3 Ogt Npy Tardbp Srgn Rbm3 Tmod1 Gclc Ddx54 Arrb2 Selenoh Churc1 Xpo7 Tmed9 Rpl32 Tfrc Ddx50 Urod Kmt5a
Alkbh3 Hnrnpu Bpgm Rbm10 Sdcbp Ceacam1 Ldhal1 Rere Calm2 Ptpn6 Rack1 Topbp1 Rpsa Ptpn11 Vps51 Cfl1 Msl1 HIAT1 Mthfd2 Zfp36l1 Eif5b-ps1 Stk38 Txn1 Dnmt1 Babam2
Rbm8a Plbd1 Nlgn2 Sh3bgrl3 Clta Psmb4 Atp5mf Cdc50a Pecr Ptcd3 Ewsr1 Hmbs Bst1 Dstn Tfam Eri1 Ltap1 Tcp1 Igfbp5 Rnasek Rnps1 Atp6v1a Rpl10 Zc3h15-ps3 Rpia
Snrpel1 Cept1 Tbce Fgf9 Os9 Hdip1 Zfp638 Tln1 Mxd4 Cr1l Lgals3 Ptpn18 Lsm14a Rbbp7 Rps5 Sert1 Stt3b Mmp14 Qki Tpcn1 Ibsp Acly Ncapd2 Ranbp9 Swi5
Slc30a9 Prr13 Rps6 Hnrnpm Atp6ap2 Scn4a Lmo4 Stk10 Arl8b Nfyb Haus4 Gclm Fam193b Trim27 Arl6ip5 Ankrd10 Cfap20 Ndufb7 Inhbe Mmp2 Rnf130 Tspan3 Diaph1 Slc12a2 Tmed2
Rpl6 Ppp1cb Hmga2 Rfc1 Fcna Trappc13 Vdac3 Fam111a Chchd3 Ca2 Bcap31 Coxfa4l3 Rnpc3 Atp5f1c Hypk Commd8 LOC690109 Cltc Tacr1 Son Serbp1 Ankrd13c Cenpt Gripap1 Atp5mc1
Copb2 Selenof Nme2 Sptbn1 Akt1 Phf2 Sec11a Serf2 Glod5 Dhx38 Dalrd3 Myh9 Dusp7 Snx5 Rrm1 Stmn1 Hspa5 Ilk Pgk1 Faap24 Cxcl12 Tmed7 Syvn1 Hif1a Nudt21
Atp2b1 Glul Brk1 Fem1b Eef1g H2az2 Ube2b Sparc Stard7 Vps72 Tmod3 Smap2 Ifngr1 Ddx39a Pon2 Cd44 Tsc22d4
